Organism: Homo sapiens
Source: Harmonizome dataset Tahoe Therapeutics Tahoe 100M Perturbation Atlas
Set type: drug perturbation
Association: gene-drug perturbation associations by differential expression of gene following drug perturbation
Measurement: gene expression by RNA-seq

Increased expression (100):
ITPR1, IGFBP3, FN1, CAMK1D, CDH13, MAML3, FTH1, NRG1, GRB10, SQSTM1, MAGI2, SYT1, HSP90AA1, FBN1, INTS6, WWOX, PMEPA1, ZSWIM6, AADAC, PLIN2, PHLDA1, TIMP1, PCBP2, RPL37, SERPINE2,
BTG1, ABTB2, CUX1, RNF213, SCD, IFI44L, HMGA2, RAI14, SLC7A11, PPP1R15A, ABCA1, RABGEF1, ENO1, NTN4, DDIT3, BBS9, PAPPA, NEBL, MTSS1, B2M, CDK14, PRH1, NFATC2, RPS12, RPL35A,
WARS1, EIF2AK2, BNIP3L, LRMDA, RPL31, PSD3, FOSB, DPYD, MEF2A, SKIL, IFI6, AGAP1, RPS27, SUMF1, MYADM, TRPS1, NIBAN1, RPS8, BMPR2, PLOD2, CLIC4, HLA-E, NAV1, DNAH14, RPLP0,
PRSS23, GRIK5, SYNE2, IL1B, LRP1B, DIAPH2, SOS1, N4BP2L2, NPAS2, GNB1, COL7A1, KCTD16, ZNF804A, AUTS2, RIMS2, CLMP, EFCAB13, RPL37A, BNIP3, TIMP3, SVIL, TMSB10, THSD4, RPS17, SYNE1

Decreased expression (100):
NAMPT, HSP90B1, CD44, HIF1A, RICTOR, FNDC3B, ELL2, RBM39, GOLGA4, RBMS3, SMAD3, OSMR, HSPA5, KDM2A, CD55, GPRC5A, OGA, BASP1, NPC1, PDE4D, MAP4K4, TFPI, ITGB1, CTNND1, ZNF292,
GAPDH, EFNA5, KDM3A, KMT2C, SBF2, ATP13A3, DSCAM, ZEB2, AKAP12, RAB27B, RUNX1, FAM13A, NCOA7, UBR5, UBA6, SPRED2, PPFIBP1, FBXL13, NAV2, NEDD4L, LMAN1, SPAG9, RAP1B, JMJD1C, SRGAP1,
NDRG1, SERPINE1, SETD5, UGCG, RB1CC1, GALNT2, PTPN12, MT2A, ZMYND8, GPC6, USP34, COG5, MINDY2, SIK3, PARD3, ZEB1, B4GALT5, WDR45B, PDIA3, PRRC2C, PIK3C2A, MAP3K2, PDK3, YBX3, RNF24,
ETV6, ITCH, TM4SF1, DOCK5, USP3, SPRED1, PARP8, PJA2, ACTR2, CDK17, NIPBL, CD109, PTPN14, SRP54, PELI1, FHIP1A, TRPC4AP, TGM2, FLNB, MIS18BP1, BMAL2, PHIP, MARCHF6, PRELID2, SUCO

Gene list: GSK1059615_NCI-H1792
GSK1059615 perturbation in NCI-H1792 cell line (Tahoe Therapeutics)
